Set: CPC010 VCAP 24H-BRD-A84524947-10.0
Species: Homo sapiens
Database: Enrichr library LINCS L1000 Chem Pert
Set type: genes differentially expressed after treatment with a drug or compound
Resource: https://clue.io/

Up-regulated or higher (11):
- ASAP3 (ArfGAP with SH3 domain, ankyrin repeat and PH domain 3)
- CHRDL1 (chordin like 1)
- CORO1A (coronin 1A)
- EIF4B (eukaryotic translation initiation factor 4B)
- GHR (growth hormone receptor)
- GNB5 (G protein subunit beta 5)
- HDGFL3 (HDGF like 3)
- IFT122 (intraflagellar transport 122)
- MSH6 (mutS homolog 6)
- NOTCH1 (notch receptor 1)
- RELB (RELB proto-oncogene, NF-kB subunit)

Down-regulated or lower (25):
- ATP6V0A1 (ATPase H+ transporting V0 subunit a1)
- STAT5B (signal transducer and activator of transcription 5B)
- GINS3 (GINS complex subunit 3)
- INTS3 (integrator complex subunit 3)
- GABBR1 (gamma-aminobutyric acid type B receptor subunit 1)
- CACNB2 (calcium voltage-gated channel auxiliary subunit beta 2)
- NR0B1 (nuclear receptor subfamily 0 group B member 1)
- ARHGAP25 (Rho GTPase activating protein 25)
- LHCGR (luteinizing hormone/choriogonadotropin receptor)
- ASGR2 (asialoglycoprotein receptor 2)
- CES3 (carboxylesterase 3)
- ARID4B (AT-rich interaction domain 4B)
- COA1 (cytochrome c oxidase assembly factor 1)
- CALY (calcyon neuron specific vesicular protein)
- AHCYL2 (adenosylhomocysteinase like 2)
- CALM1 (calmodulin 1)
- TANC2 (tetratricopeptide repeat, ankyrin repeat and coiled-coil containing 2)
- NR0B2 (nuclear receptor subfamily 0 group B member 2)
- FZD1 (frizzled class receptor 1)
- OXCT1 (3-oxoacid CoA-transferase 1)
- PPP1R17 (protein phosphatase 1 regulatory subunit 17)
- BAIAP2 (BAR/IMD domain containing adaptor protein 2)
- DUSP3 (dual specificity phosphatase 3)
- TALDO1 (transaldolase 1)
- ITCH (itchy E3 ubiquitin protein ligase)
